Gene list: CPC006 SW480 6H-BRD-K17140735-11.1
Species: Homo sapiens
Database: Enrichr library LINCS L1000 Chem Pert
Set type: genes differentially expressed after treatment with a drug or compound
Resource: https://clue.io/

Up-regulated or higher (81):
- ACO2 (aconitase 2)
- ACSF2 (acyl-CoA synthetase family member 2)
- ALDH18A1 (aldehyde dehydrogenase 18 family member A1)
- AMIGO2 (adhesion molecule with Ig like domain 2)
- ANGPT2 (angiopoietin 2)
- APBA1 (amyloid beta precursor protein binding family A member 1)
- ARRB2 (arrestin beta 2)
- ASAP2 (ArfGAP with SH3 domain, ankyrin repeat and PH domain 2)
- ASB4 (ankyrin repeat and SOCS box containing 4)
- ASRGL1 (asparaginase and isoaspartyl peptidase 1)
- ASXL2 (ASXL transcriptional regulator 2)
- ATP5F1D (ATP synthase F1 subunit delta)
- AURKA (aurora kinase A)
- C11orf71 (chromosome 11 open reading frame 71)
- CAND1 (cullin associated and neddylation dissociated 1)
- CASQ1 (calsequestrin 1)
- CCHCR1 (coiled-coil alpha-helical rod protein 1)
- CDADC1 (cytidine and dCMP deaminase domain containing 1)
- CDC45 (cell division cycle 45)
- CDH3 (cadherin 3)
- CEP72 (centrosomal protein 72)
- CEP76 (centrosomal protein 76)
- CLEC16A (C-type lectin domain containing 16A)
- COL4A3 (collagen type IV alpha 3 chain)
- CPSF7 (cleavage and polyadenylation specific factor 7)
- CR2 (complement C3d receptor 2)
- DCAF10 (DDB1 and CUL4 associated factor 10)
- DNAI2 (dynein axonemal intermediate chain 2)
- DNASE1L1 (deoxyribonuclease 1 like 1)
- DNM1L (dynamin 1L)
- DNTTIP2 (deoxynucleotidyltransferase terminal interacting protein 2)
- DPT (dermatopontin)
- DSG2 (desmoglein 2)
- EIF2S2 (eukaryotic translation initiation factor 2 subunit beta)
- EIF4B (eukaryotic translation initiation factor 4B)
- EPB41L3 (erythrocyte membrane protein band 4.1 like 3)
- ESR1 (estrogen receptor 1)
- FAM53C (family with sequence similarity 53 member C)
- FOXF1 (forkhead box F1)
- GNAT1 (G protein subunit alpha transducin 1)
- GPR65 (G protein-coupled receptor 65)
- GPX2 (glutathione peroxidase 2)
- GTF2H2B (general transcription factor IIH subunit 2B (pseudogene))
- HAVCR1 (hepatitis A virus cellular receptor 1)
- HEY1 (hes related family bHLH transcription factor with YRPW motif 1)
- HIGD2A (HIG1 hypoxia inducible domain family member 2A)
- HNF4G (hepatocyte nuclear factor 4 gamma)
- HR44
- HRC (histidine rich calcium binding protein)
- IFNA2 (interferon alpha 2)
- IL16 (interleukin 16)
- IL22RA1 (interleukin 22 receptor subunit alpha 1)
- INSL3 (insulin like 3)
- ITGB2 (integrin subunit beta 2)
- KBTBD2 (kelch repeat and BTB domain containing 2)
- KCNA6 (potassium voltage-gated channel subfamily A member 6)
- KIAA0753 (KIAA0753)
- LSM14A (LSM14A mRNA processing body assembly factor)
- MARS1 (methionyl-tRNA synthetase 1)
- MLX (MAX dimerization protein MLX)
- NOTCH1 (notch receptor 1)
- NR0B1 (nuclear receptor subfamily 0 group B member 1)
- NR0B2 (nuclear receptor subfamily 0 group B member 2)
- NRXN3 (neurexin 3)
- OGFRL1 (opioid growth factor receptor like 1)
- OGT (O-linked N-acetylglucosamine (GlcNAc) transferase)
- PDE4A (phosphodiesterase 4A)
- PPAN (peter pan homolog)
- PPARG (peroxisome proliferator activated receptor gamma)
- PRAME (PRAME nuclear receptor transcriptional regulator)
- PYCR1 (pyrroline-5-carboxylate reductase 1)
- REX1BD (required for excision 1-B domain containing)
- STX1A (syntaxin 1A)
- SZRD1 (SUZ RNA binding domain containing 1)
- TBKBP1 (TBK1 binding protein 1)
- TM4SF1 (transmembrane 4 L six family member 1)
- WASHC3 (WASH complex subunit 3)
- XPNPEP1 (X-prolyl aminopeptidase 1)
- ZKSCAN5 (zinc finger with KRAB and SCAN domains 5)
- ZWILCH (zwilch kinetochore protein)
- ZXDC (ZXD family zinc finger C)

Down-regulated or lower (70):
- FLOT1 (flotillin 1)
- MAP1LC3B (microtubule associated protein 1 light chain 3 beta)
- TRAPPC13 (trafficking protein particle complex subunit 13)
- CRYGC (crystallin gamma C)
- BRCA2 (BRCA2 DNA repair associated)
- BMAL1 (basic helix-loop-helix ARNT like 1)
- ADCY9 (adenylate cyclase 9)
- COL6A2 (collagen type VI alpha 2 chain)
- IDH1 (isocitrate dehydrogenase (NADP(+)) 1)
- HEPH (hephaestin)
- ATP6V0E1 (ATPase H+ transporting V0 subunit e1)
- ASMTL-AS1 (ASMTL antisense RNA 1)
- FMO2 (flavin containing dimethylaniline monoxygenase 2)
- JMJD7 (jumonji domain containing 7)
- NUBP2 (NUBP iron-sulfur cluster assembly factor 2, cytosolic)
- AZGP1 (alpha-2-glycoprotein 1, zinc-binding)
- APEH (acylaminoacyl-peptide hydrolase)
- DNPH1 (2'-deoxynucleoside 5'-phosphate N-hydrolase 1)
- PPP2R5D (protein phosphatase 2 regulatory subunit B'delta)
- IL1R1 (interleukin 1 receptor type 1)
- GATA3 (GATA binding protein 3)
- HMBS (hydroxymethylbilane synthase)
- AK2 (adenylate kinase 2)
- DMAC2L (distal membrane arm assembly component 2 like)
- FTSJ1 (FtsJ RNA 2'-O-methyltransferase 1)
- AKR1C1 (aldo-keto reductase family 1 member C1)
- CUL4B (cullin 4B)
- F11R (F11 receptor)
- APOC4 (apolipoprotein C4)
- CACNA1I (calcium voltage-gated channel subunit alpha1 I)
- PPIL2 (peptidylprolyl isomerase like 2)
- ATP2A3 (ATPase sarcoplasmic/endoplasmic reticulum Ca2+ transporting 3)
- DDX19A (DEAD-box helicase 19A)
- C1orf56 (chromosome 1 open reading frame 56)
- CRY2 (cryptochrome circadian regulator 2)
- NPM1 (nucleophosmin 1)
- GNL3L (G protein nucleolar 3 like)
- DHRS2 (dehydrogenase/reductase 2)
- ADSL (adenylosuccinate lyase)
- KNOP1 (lysine rich nucleolar protein 1)
- ABHD6 (abhydrolase domain containing 6, acylglycerol lipase)
- ATXN1 (ataxin 1)
- AFF1 (ALF transcription elongation factor 1)
- AZI2 (5-azacytidine induced 2)
- EPHA3 (EPH receptor A3)
- ASMT (acetylserotonin O-methyltransferase)
- AGL (amylo-alpha-1,6-glucosidase and 4-alpha-glucanotransferase)
- IL12A (interleukin 12A)
- NR5A2 (nuclear receptor subfamily 5 group A member 2)
- CLN5 (CLN5 lysosomal BMP synthase)
- DCAF6 (DDB1 and CUL4 associated factor 6)
- B3GAT1 (beta-1,3-glucuronyltransferase 1)
- CD164 (CD164 molecule)
- ADAMTS7 (ADAM metallopeptidase with thrombospondin type 1 motif 7)
- ASIC2 (acid sensing ion channel subunit 2)
- DKFZP434A062 (uncharacterized LOC26102)
- BABAM2 (BRISC and BRCA1 A complex member 2)
- CRYGB (crystallin gamma B)
- ZNF821 (zinc finger protein 821)
- LINC00588 (long independently transcribed non-coding RNA 588)
- DPY19L2P2 (DPY19L2 pseudogene 2)
- BCAT2 (branched chain amino acid transaminase 2)
- PCK2 (phosphoenolpyruvate carboxykinase 2, mitochondrial)
- ATXN7L1 (ataxin 7 like 1)
- ZNF83 (zinc finger protein 83)
- ZNF862 (zinc finger protein 862)
- DDX27 (DEAD-box helicase 27)
- HNRNPH2 (heterogeneous nuclear ribonucleoprotein H2)
- CCHCR1 (coiled-coil alpha-helical rod protein 1)
- GML (glycosylphosphatidylinositol anchored molecule like)
